# PAXBP1

Organism: Homo sapiens
Source: CM4AI KOLF21J CRISPRi Gene Perturbation Atlas, Harmonizome

Up-regulated genes (282):
OR2B6, GTSF1, HNF4A, RPEL1, PTGS2, MEPE, CNTN5, BTNL8, MYO1G, TNS4, DMRTB1, TRIM17, ARHGEF3, SCN7A, GRIN1, FRMPD1, FAM43B, NIBAN3, C1orf105, L1CAM, TSGA10IP, KLHDC10, SCNN1B, SH2D7, FLT3,
NRSN1, TEAD1, ATN1, ZNF575, LY6H, EFCAB3, CYP1A2, RICTOR, LOC124902436, SLC10A5, CCDC144A, CHRFAM7A, TAS1R1, MNMIP1, PALM, ZNF256, MT1M, WT1, CPA4, ISLR, TRMT2A, CAMK2B, RASSF9, TMT1A, FLRT3,
IFT56, CCR6, FCER2, KRT72, KISS1, NOD2, GTF2A1L, PARP10, H3C14, NPPB, DDX39A, PCDHGA2, MSX2, RBM46, NOS3, CDC14B, SERPINE1, SLC24A4, SLC28A1, WASF3, ZBTB7B, PTCRA, ZCCHC8, CADM1, REN,
ZC3H7A, FBXO38, SPON1, RPL13A, C5orf52, CACNG5, GABRG1, OPN4, SLC9A2, GHRH, PTK6, C3orf62, KCNIP2, TENT5D, ADGB, TTC24, MT2A, ALKBH8, PSAPL1, SEPTIN12, STX1B, NKTR, TMEM182, NT5DC4, CDKL4,
MRPS10, ARID5A, SERPINB8, AGFG2, HCRT, CCP110, ANO1, NPM2, TSPAN16, MOB3C, VPREB3, FAM131C, NPIPB15, LILRA6, TUSC3, OPRM1, DNAJC1, CACNA1F, SLCO2B1, NAPSA, SPP1, GCNT2, MMADHC, CALCA, CPA6,
MFAP5, KCNU1, MSMP, NUDT18, LRRD1, ITGA8, FKBP1C, AZIN2, SLC39A5, INTS1, MPP3, PCDHA3, CFAP100, TDRD9, GABPB1, CAMLG, TBCE, ZNF662, SLC7A10, CD79A, APLN, SPEGNB, FTH1, DZANK1, RNF183,
NVL, ACADL, ADRA1B, RDH16, TTLL3, PLPP4, LRRIQ4, AIFM1, SQOR, RNF223, IRGM, WBP2NL, KLHL31, LRRC74A, RSPH1, MKX, KHDC4, SPDEF, TSPAN8, STOML1, RPLP2, CNIH1, CDS2, SLC25A45, TRMO,
PRAP1, EMILIN2, OR2A1, MR1, WNK4, ALX1, GLMP, TIE1, PRG4, NWD2, BNIP5, EDIL3, ITSN2, FOXC2, WNT16, ABLIM2, PCDH8, BRICD5, MUC6, PKDCC, CXCR6, GAA, TIMELESS, SFXN1, FBXO36,
UNC13C, UPF2, ZNF766, HEPN1, TMOD4, S100A1, OR4D2, SLC26A2, GGN, ITGB7, ACKR1, PSMA8, GNB1L, ABCC3, CLCNKB, ZNF483, MPL, TYK2, ZNF804B, DDI1, ZZEF1, COL6A2, KIF21A, EFCAB9, PRSS22,
MAFG, ATP6V0C, PSCA, ETV7, LAMP5, CYS1, REP15, TMEM88, REV3L, CLCA2, ADCYAP1, CD7, SPI1, DAW1, CES4A, PDZD9, CAMK1G, GPR173, TYMP, CMPK1, IKZF4, GSTT2, DCAF5, PRR4, KCNIP3,
CCDC50, THUMPD2, AKAP6, NPR3, BBS9, PLEKHO2, A1CF, GNGT1, KLF5, SYNE3, PCDHGA9, IGFBP5, MUSTN1, LKAAEAR1, MUC19, SPDYE12, OR2AG1, IL32, CFAP47, GOLGA6B, NUTM2E, CDH5, ELOVL3, DNAJA1, LSMEM1,
PIGZ, USP53, TBX15, PPAN, DUSP26, CCR4, CPZ
